Organism: Homo sapiens
Source: Harmonizome dataset LINCS L1000 CMAP Signatures of Differentially Expressed Genes for Small Molecules
Set type: small molecule perturbation
Association: gene-small molecule associations by differential expression of gene following small molecule perturbation
Measurement: gene expression by L1000 assay

Increased expression (20):
AGTR1, AKR1C3, ARG2, AZGP1, CD58, CEACAM1, CHN2, CPB1, DPP4, EVI2A, GDF15, LXN, MAP7, PRKAR2B, PROM1, PRSS2, QPCT, SUB1, TNFSF10, TPD52

Decreased expression (14):
- RRP12 (ribosomal RNA processing 12 homolog)
- IL1RN (interleukin 1 receptor antagonist)
- DLC1 (DLC1 Rho GTPase activating protein)
- FPGS (folylpolyglutamate synthase)
- S100A7 (S100 calcium binding protein A7)
- PRMT1 (protein arginine methyltransferase 1)
- CTSG (cathepsin G)
- CSTA (cystatin A)
- TBCB (tubulin folding cofactor B)
- CYP4B1 (cytochrome P450 family 4 subfamily B member 1)
- MPO (myeloperoxidase)
- SERPINB2 (serpin family B member 2)
- FOLR1 (folate receptor alpha)
- PTN (pleiotrophin)

Gene list: BRD-A70649075_-666_MCF7_6.0_h_10.0_um
